Organism: Homo sapiens
Source: Enrichr library LINCS L1000 Chem Pert
Set type: genes differentially expressed after treatment with a drug or compound
Resource: https://clue.io/

Up-regulated or higher (106):
RNH1 ATP6V0A2 GADD45A BHMT2 C2orf72 APIP AMDHD2 PRCP ORC1 SPP1 MTMR7 FOSL2 CHRDL1 C9orf40 HSPH1 COL18A1 MICALL1 TRIM2 GRK6 CCKBR KIF18B IPO13 HES1 ABRAXAS2 FERMT2
AP1S2 ITIH3 LHFPL6 PGM1 KSR1 XK F7 CAPZB NTRK2 APAF1 MAP2K2 HIC2 PTPRC GULP1 DCLK1 CCND2 GLP1R CAPRIN1 PAGR1 NCR3 CA12 CHMP4A EXOG EDA BCL6
ULK2 ZNF586 DSG2 APOE ARID1A COPS7B PLS1 ANKRA2 DNAJC9 C11orf71 DNASE1L3 FBXL14 RENBP ISOC1 ATP6V1D MELK PHGDH AP1S1 ALDH7A1 UBE2C GNB5 IGHM TAF7L AGBL5 RADX
MAP3K4 PLPBP CPNE6 BAX ACKR4 ALAS1 FBXO24 CCNA2 ITGB4 DLGAP2 CDK16 COL1A1 NBR1 CLOCK HNF4A DST CCDC59 NAXD ARHGAP28 H2AX CAMK2B CLPX CYP2R1 CCNA1 MEIS3P1
TBKBP1 MAGEB2 CTBP1 GHR CLCN4 DEFB1

Down-regulated or lower (107):
- BMP6 (bone morphogenetic protein 6)
- LINC00574 (long independently transcribed non-coding RNA 574)
- ERAP1 (endoplasmic reticulum aminopeptidase 1)
- DSP (desmoplakin)
- BMP4 (bone morphogenetic protein 4)
- CD84 (CD84 molecule)
- CTRB2 (chymotrypsinogen B2)
- ELK4 (ETS transcription factor ELK4)
- GNPDA1 (glucosamine-6-phosphate deaminase 1)
- DVL2 (dishevelled segment polarity protein 2)
- PHKB (phosphorylase kinase regulatory subunit beta)
- MIF (macrophage migration inhibitory factor)
- EEF1A2 (eukaryotic translation elongation factor 1 alpha 2)
- PRKAR1B (protein kinase cAMP-dependent type I regulatory subunit beta)
- CCL18 (C-C motif chemokine ligand 18)
- ASGR1 (asialoglycoprotein receptor 1)
- DAXX (death domain associated protein)
- AMACR (alpha-methylacyl-CoA racemase)
- BAHCC1 (BAH domain and coiled-coil containing 1)
- GAPDH (glyceraldehyde-3-phosphate dehydrogenase)
- ALX3 (ALX homeobox 3)
- CDKN1C (cyclin dependent kinase inhibitor 1C)
- ASMT (acetylserotonin O-methyltransferase)
- DNASE2 (deoxyribonuclease 2, lysosomal)
- KBTBD2 (kelch repeat and BTB domain containing 2)
- SMNDC1 (survival motor neuron domain containing 1)
- MVB12B (multivesicular body subunit 12B)
- ATXN7L1 (ataxin 7 like 1)
- IL16 (interleukin 16)
- HOXA11 (homeobox A11)
- STAT5B (signal transducer and activator of transcription 5B)
- SH3BP5 (SH3 domain binding protein 5)
- IFNA2 (interferon alpha 2)
- CLCNKB (chloride voltage-gated channel Kb)
- CLDN7 (claudin 7)
- OR2W1 (olfactory receptor family 2 subfamily W member 1)
- TRIO (trio Rho guanine nucleotide exchange factor)
- AP2S1 (adaptor related protein complex 2 subunit sigma 1)
- XBP1 (X-box binding protein 1)
- ATP6V0E2 (ATPase H+ transporting V0 subunit e2)
- NUSAP1 (nucleolar and spindle associated protein 1)
- CASP3 (caspase 3)
- PDE4DIP (phosphodiesterase 4D interacting protein)
- FHL1 (four and a half LIM domains 1)
- ZNF232 (zinc finger protein 232)
- BHLHE40 (basic helix-loop-helix family member e40)
- AKR1C1 (aldo-keto reductase family 1 member C1)
- CLN8 (CLN8 transmembrane ER and ERGIC protein)
- ERLIN1 (ER lipid raft associated 1)
- ATP5MG (ATP synthase membrane subunit g)
- CCDC121 (coiled-coil domain containing 121)
- CAMK2B (calcium/calmodulin dependent protein kinase II beta)
- PGRMC1 (progesterone receptor membrane component 1)
- BMP7 (bone morphogenetic protein 7)
- TUBB6 (tubulin beta 6 class V)
- DEGS1 (delta 4-desaturase, sphingolipid 1)
- CUL9 (cullin 9)
- PCM1 (pericentriolar material 1)
- ZBTB35 (zinc finger and BTB domain containing 35)
- CDHR1 (cadherin related family member 1)
- AHNAK (AHNAK nucleoprotein)
- GNL3L (G protein nucleolar 3 like)
- H2AC8 (H2A clustered histone 8)
- CISD1 (CDGSH iron sulfur domain 1)
- CALM1 (calmodulin 1)
- FTSJ1 (FtsJ RNA 2'-O-methyltransferase 1)
- RRN3 (RNA polymerase I transcription factor RRN3)
- ADM (adrenomedullin)
- LDB3 (LIM domain binding 3)
- ARHGAP32 (Rho GTPase activating protein 32)
- ASPN (asporin)
- DMAC2L (distal membrane arm assembly component 2 like)
- P3H2 (prolyl 3-hydroxylase 2)
- HILPDA (hypoxia inducible lipid droplet associated)
- B3GALT1 (beta-1,3-galactosyltransferase 1)
- AP1M2 (adaptor related protein complex 1 subunit mu 2)
- CCHCR1 (coiled-coil alpha-helical rod protein 1)
- TCERG1 (transcription elongation regulator 1)
- EMC7 (ER membrane protein complex subunit 7)
- FBXO11 (F-box protein 11)
- GPR137 (G protein-coupled receptor 137)
- CYP2A7P1 (cytochrome P450 family 2 subfamily A member 7 pseudogene 1)
- ARID4B (AT-rich interaction domain 4B)
- SPTAN1 (spectrin alpha, non-erythrocytic 1)
- NPRL3 (NPR3 like, GATOR1 complex subunit)
- MNAT1 (MNAT1 component of CDK activating kinase)
- OR7C1 (olfactory receptor family 7 subfamily C member 1)
- GLRX (glutaredoxin)
- CCNT2 (cyclin T2)
- BIN1 (bridging integrator 1)
- CAPZB (capping actin protein of muscle Z-line subunit beta)
- ABHD2 (abhydrolase domain containing 2, acylglycerol lipase)
- CACNA1I (calcium voltage-gated channel subunit alpha1 I)
- HFE (homeostatic iron regulator)
- CASP10 (caspase 10)
- CYFIP2 (cytoplasmic FMR1 interacting protein 2)
- DNAI2 (dynein axonemal intermediate chain 2)
- H3C8 (H3 clustered histone 8)
- GAS2 (growth arrest specific 2)
- CROCC (ciliary rootlet coiled-coil, rootletin)
- CCL22 (C-C motif chemokine ligand 22)
- APAF1 (apoptotic peptidase activating factor 1)
- MYCBP (MYC binding protein)
- PUS7L (pseudouridine synthase 7 like)
- KIF5C (kinesin family member 5C)
- DDX3X (DEAD-box helicase 3 X-linked)
- ATP2A2 (ATPase sarcoplasmic/endoplasmic reticulum Ca2+ transporting 2)

Gene set: CPC007 HCC515 6H-vorinostat-10.0
